PDXDC1
Homo sapiens, Harmonizome dataset LINCS L1000 CMAP CRISPR Knockout Consensus Signatures

pyridoxal-dependent decarboxylase domain containing 1.  (NCBI Entrez Gene Database, 23042)

Link: https://ncbi.nlm.nih.gov/gene/23042
Set type: gene perturbation
Association: gene-gene associations by differential expression of gene A following perturbation of gene B
Measurement: gene expression by L1000 assay

Increased expression (250):
RPS4Y1 KDM5D EIF1AY GZMB SRC SNAP25 ALDH7A1 PRF1 NKG7 ID4 OLFM1 GZMA NEFH GBP1 NTS CLU SCD SLC6A8 MDFIC DLGAP5 LYZ CEACAM5 MMP12 FERMT1 SUB1
PTPRN2 EPHB2 CD8A SEPTIN10 CD2 HS2ST1 HOPX DHRS3 WNT5A PBX1 IMPA2 PPARG ACTG2 VWF CCL4 CXCL9 HSD11B1 HADHA BEX1 GZMH CRYBG1 CCNA2 POLE2 DDX3Y FGFR3
PSAT1 FANCL LPCAT1 HPGD MAP3K5 HBB SLC37A4 ACKR3 ALCAM INSIG1 DCXR NCAPD3 SLAMF7 TARP ASCL1 PRDX2 FZD5 KIF14 LEPR PER3 CPS1 ENPP2 BIRC5 PSMC3 BUB1
ENO2 WFDC1 GNLY RASIP1 LANCL1 LGALS13 SPINK5 TFF3 FASN NOVA1 ADCY3 LUC7L3 MYBL2 UNC13B ATP1A2 PLA2G2A LMNB1 NDRG1 ACTC1 PALB2 AMD1 ACACA LIG1 FOXM1 BDNF
CYP26B1 IARS2 SORD LGR4 OIP5 IFRD2 ENO1 TACC1 FBL AURKB RHOA CST3 CBR3 SIRT3 NTRK2 SPC25 HELLS IPO5 PRC1 PUF60 ALDOC KIF23 HS3ST1 CFD SNX10
C1QB RNASEH2A IL2RB AQP1 KIF20A B3GNT1 SMARCA4 TMX1 CDCA3 ASPM CGA NUP37 CD40 BMI1 NQO2 C1QA CDC42EP4 NAE1 UNG FZD6 GZMK RAD51AP1 LMO3 RHOF TTK
MCM5 TFDP1 KIF18A CSTA CSE1L MSH2 NDNF CDC42BPB BMP6 ITK GSTM3 FOXF1 P3H2 MCM3 CCNF CEP55 TP63 MCM2 ILF2 AGPAT5 EEF1A2 HACL2 MAD2L1 SNRPA XK
TMEM106C S100P TMPO SDC1 LBR CA2 CRIM1 RFC5 CA9 GALNT10 FANCG PRKDC LMNB2 XCL1 ORC1 MELK PDE4B ASF1B KIF15 SRSF1 CTSW CAV1 USP1 KRT20 ACOT7
ALOX15B ALDOA FBXO5 PTCH1 SLC19A1 MCM6 HMBS ITM2A DSE HDAC3 RAPSN PARP2 PRIM1 KCNN4 CCL18 BCLAF1 MTHFD1 FBP1 JADE2 NCAPD2 TIMELESS SPARCL1 GTSE1 SPAG5 FCGR3B
COQ8A PMF1 TOP2A PRKD3 NUP160 GPR171 XPO7 SRP72 ANP32E CASP1 GCA FHL1 HMG20B PLPP3 STXBP2 DDHD2 HERC5 GLB1L2 MYBL1 PGM1 CIT USP7 PRMT1 SLC16A1 CHAC1

Decreased expression (248):
XIC, GNAS, PEG10, HSPA1A, ASPN, TFPI2, THBS2, PLK2, GADD45A, SGCE, GEM, CFB, LCN2, H2BC5, WDR7, GPNMB, DEFB1, SLPI, HMOX1, SCGB2A1, CXCL8, PTP4A1, H1-2, DEPTOR, NUPR1,
C3, GUCY1A1, H2BC12, HTRA1, NEU1, MX1, NEAT1, PLAAT4, MAFB, LRRC17, SNAI2, ATF3, SFRP4, ZMAT3, MGP, MVP, CP, MIR22HG, CTSD, KLHL24, LTF, PITX3, SNHG32, GNAI1, RRAGD,
CDKN1A, TM4SF1, IFI6, IFIT1, GULP1, ZNF91, BEX4, PTK2B, INHBA, BTG2, PRPF4, PPP1R15A, CHP1, MFAP5, SSBP2, RPS27L, BIK, HLA-DQA1, PLAAT3, UCHL1, LUM, MMP11, ATP5F1E, FN1, PEG3,
CEL, SERPINA5, MLF1, RND3, AKAP9, FIS1, POSTN, ANXA4, RFTN1, WASL, SGK1, CAPN3, TPST1, IFI27, CCL20, H2AC6, KRT23, TPPP3, VTCN1, AHNAK2, THBS1, DCN, IER5, ASS1, ISG15,
OLFML2A, GPRC5A, GABRP, ZIC1, LAMB1, CXCL2, CYP4B1, RGS4, SORBS2, CRABP2, BTG1, WT1, VEGFA, ALOX5, ATP6V1G1, ATP6V1F, ARPC1B, AREG, UBE2L6, BBOX1, DNAJC12, MAP1LC3B, DNAJB9, NXN, PRAME,
PMAIP1, CLDN3, CRYAB, TNFAIP3, VAMP8, RIPOR2, DNAJB2, TNFRSF10B, RGCC, ARMCX3, YPEL5, SCGB2A2, TIPARP, ADD3, PNMA8A, INPP4B, MXRA5, SLC19A2, WIPI1, SAT1, EGR1, MSLN, ALB, IGLL1, IFI44L,
CLEC11A, MAF, UCP2, MUC16, FAM110B, EHF, BBLN, RALA, LRRC15, HOXB2, AK1, NVL, ARHGEF2, IPO13, MMP1, DNAJC2, SCPEP1, NT5E, NME5, MBL2, PLXDC1, GARS1, COL10A1, E2F2, CD55,
TCF4, MAP9, DDIT3, MAGEA3, DUSP10, EGFL6, DEGS1, HSPA6, PIK3CA, SLC44A4, PLAT, HDAC9, VCAN, SCGB1D2, MBD2, SCARB2, ARMCX1, ORAI3, VPREB1, OAS2, DYNLL1, FGB, TMEM45A, CLDN7, POLDIP2,
PRSS23, FKBP11, ZFP36, SLC2A3, MITF, TCL1A, TXNL1, SMPDL3A, OAT, MMP13, PELI1, TDO2, PICALM, KLK10, CYTL1, IDS, RIPK2, KLF4, TRAPPC6A, PXDC1, CD79B, DEPP1, ZNHIT1, KLF6, KRT19,
KLF2, ZNF331, NOX4, CLDN4, RRAD, S100A14, STK26, TUBA1A, PRSS8, LAMTOR3, IFT20, TIMM8B, DLK1, NRN1, LIF, ITGA4, CST1, KIAA0040, FHL2, VPREB3, LIMS1, NUAK1, FOLR1
